# Tofacitinib_SNU-1

Organism: Homo sapiens
Source: Harmonizome dataset Tahoe Therapeutics Tahoe 100M Perturbation Atlas
Set type: drug perturbation
Association: gene-drug perturbation associations by differential expression of gene following drug perturbation
Measurement: gene expression by RNA-seq

Tofacitinib perturbation in SNU-1 cell line (Tahoe Therapeutics)

Increased expression (100):
- PCBP2 (poly(rC) binding protein 2)
- RBPJ (recombination signal binding protein for immunoglobulin kappa J region)
- CITED2 (Cbp/p300 interacting transactivator with ED-rich tail 2)
- PPP3CA (protein phosphatase 3 catalytic subunit alpha)
- SOX6 (SRY-box transcription factor 6)
- KMT2E (lysine methyltransferase 2E (inactive))
- EPS8 (EGFR pathway substrate 8, signaling adaptor)
- ENO2 (enolase 2)
- EVI5 (ecotropic viral integration site 5)
- TOP2A (DNA topoisomerase II alpha)
- PHLDA1 (pleckstrin homology like domain family A member 1)
- SMC3 (structural maintenance of chromosomes 3)
- MORF4L2 (mortality factor 4 like 2)
- P4HA1 (prolyl 4-hydroxylase subunit alpha 1)
- KTN1 (kinectin 1)
- GBE1 (1,4-alpha-glucan branching enzyme 1)
- HSP90B1 (heat shock protein 90 beta family member 1)
- CENPF (centromere protein F)
- GOLGA4 (golgin A4)
- MBNL1 (muscleblind like splicing regulator 1)
- SYNE2 (spectrin repeat containing nuclear envelope protein 2)
- RIOK3 (RIO kinase 3)
- BACH2 (BACH transcriptional regulator 2)
- TENT4A (terminal nucleotidyltransferase 4A)
- SRP54 (signal recognition particle 54)
- WSB1 (WD repeat and SOCS box containing 1)
- GLS2 (glutaminase 2)
- KDM2A (lysine demethylase 2A)
- ERBIN (erbb2 interacting protein)
- CAMK1D (calcium/calmodulin dependent protein kinase ID)
- XPO1 (exportin 1)
- BIRC6 (baculoviral IAP repeat containing 6)
- UBA6 (ubiquitin like modifier activating enzyme 6)
- ANKRD36B (ankyrin repeat domain 36B)
- FAM13A (family with sequence similarity 13 member A)
- KIF5C (kinesin family member 5C)
- PCM1 (pericentriolar material 1)
- SMC4 (structural maintenance of chromosomes 4)
- NAV2 (neuron navigator 2)
- GFPT1 (glutamine--fructose-6-phosphate transaminase 1)
- NUP58 (nucleoporin 58)
- TXNIP (thioredoxin interacting protein)
- HILPDA (hypoxia inducible lipid droplet associated)
- KDM6A (lysine demethylase 6A)
- FN1 (fibronectin 1)
- PIK3C3 (phosphatidylinositol 3-kinase catalytic subunit type 3)
- PFKFB4 (6-phosphofructo-2-kinase/fructose-2,6-biphosphatase 4)
- INSIG2 (insulin induced gene 2)
- CEP192 (centrosomal protein 192)
- ZFP36L1 (ZFP36 like 1 zinc finger CCCH-type)
- SREK1 (splicing regulatory glutamic acid and lysine rich protein 1)
- SIK3 (SIK family kinase 3)
- RAB18 (RAB18, member RAS oncogene family)
- RCOR1 (REST corepressor 1)
- HIVEP2 (HIVEP zinc finger 2)
- NDRG1 (N-myc downstream regulated 1)
- RAB6A (RAB6A, member RAS oncogene family)
- NAA35 (N-alpha-acetyltransferase 35, NatC auxiliary subunit)
- PDS5B (PDS5 cohesin associated factor B)
- ANKRD36C (ankyrin repeat domain 36C)
- PHLPP1 (PH domain and leucine rich repeat protein phosphatase 1)
- ARSJ (arylsulfatase family member J)
- ATAD2 (ATPase family AAA domain containing 2)
- ARID4B (AT-rich interaction domain 4B)
- PCGF5 (polycomb group ring finger 5)
- SUCO (SUN domain containing ossification factor)
- CRY1 (cryptochrome circadian regulator 1)
- PPME1 (protein phosphatase methylesterase 1)
- TPD52 (tumor protein D52)
- ITSN2 (intersectin 2)
- HMGCS1 (3-hydroxy-3-methylglutaryl-CoA synthase 1)
- TMF1 (TATA element modulatory factor 1)
- PIAS2 (protein inhibitor of activated STAT 2)
- SRRM1 (serine and arginine repetitive matrix 1)
- FNIP1 (folliculin interacting protein 1)
- SPAG9 (sperm associated antigen 9)
- SBNO1 (strawberry notch homolog 1)
- KDM4C (lysine demethylase 4C)
- LNPK (lunapark, ER junction formation factor)
- POLR2B (RNA polymerase II subunit B)
- MACROD2 (mono-ADP ribosylhydrolase 2)
- PBX3 (PBX homeobox 3)
- ECT2 (epithelial cell transforming 2)
- KPNA4 (karyopherin subunit alpha 4)
- BNIP3L (BCL2 interacting protein 3 like)
- SFSWAP (splicing factor SWAP)
- AKAP12 (A-kinase anchoring protein 12)
- P4HB (prolyl 4-hydroxylase subunit beta)
- ANKRD36 (ankyrin repeat domain 36)
- ELOVL5 (ELOVL fatty acid elongase 5)
- ADAMTS6 (ADAM metallopeptidase with thrombospondin type 1 motif 6)
- ESYT2 (extended synaptotagmin 2)
- CAMK2D (calcium/calmodulin dependent protein kinase II delta)
- LRCH1 (leucine rich repeats and calponin homology domain containing 1)
- TANC2 (tetratricopeptide repeat, ankyrin repeat and coiled-coil containing 2)
- HDGF (heparin binding growth factor)
- VEZT (vezatin, adherens junctions transmembrane protein)
- HNRNPA1 (heterogeneous nuclear ribonucleoprotein A1)
- ZCCHC7 (zinc finger CCHC-type containing 7)
- RIC1 (RIC1 partner of RAB6A GEF complex)

Decreased expression (100):
PTMA, GAPDH, AHNAK, VCL, TPT1, PDE4D, TMSB4X, RPS6, PKM, SCD, HSPA5, ACTG1, BMP10, RPL35A, S100A6, RPS8, RPL12, FLNB, B3GALT1, EGFR, RPL26, STAT1, RPLP1, RPL34, GLI2,
RPS19, LOC112694756, MINDY2, PYGB, RPL19, RPL23, RPL11, TNFRSF11B, S100A4, ADAM10, RPLP2, RPL31, RPS27A, NFAT5, TM4SF1, RPS23, RPL4, RPS13, RPL36, RPLP0, RPL9, NFE2L2, SQSTM1, RPL13A, RPS24,
RPL37A, MYO5C, NPAS2, RPL32, ZEB1, RACK1, CCND1, SERPINB1, ZMYND8, DOCK3, LDHA, RPS21, RPS3, ENOX1, ZBTB20, PARP14, RPL17-C18orf32, EEF2, DUSP4, NCEH1, RPS16, RPS11, NBEA, RPS2, IMMP2L,
HDLBP, SMYD3, RIGI, RPS25, RPL30, OSMR, ALDH1A2, EIF1, CALM2, TAS2R14, HSPA8, CD55, RPL8, HNRNPK, GCNT1, MICAL2, TMSB10, TJP1, RHOA, ANK2, FOXP1, SP100, KLF3, MYL12B, RPS4X
